Set: PHC2
Species: Homo sapiens
Database: Harmonizome dataset CM4AI KOLF21J CRISPRi Gene Perturbation Atlas
Description: polyhomeotic homolog 2 (Drosophila). In Drosophila melanogaster, the 'Polycomb' group (PcG) of genes are part of a cellular memory system that is responsible for the stable inheritance of gene activity. PcG proteins form a large multimeric, chromatin-associated protein complex. The protein encoded by this gene has homology to the Drosophila PcG protein 'polyhomeotic' (Ph) and is known to heterodimerize with EDR1 and colocalize with BMI1 in interphase nuclei of human cells. The specific function in human cells has not yet been determined. Two transcript variants encoding different isoforms have been found for this gene. [provided by RefSeq, Jul 2008] (NCBI Entrez Gene Database, 1912)
Set type: gene perturbation
Association: gene-gene perturbation associations by differential expression of gene A following perturbation of gene B
Measurement: gene expression by RNA-seq

Increased expression (273):
PTPRB GCSAM TEKT5 CD36 ALDH8A1 APOBEC3A EPB42 PKD2L1 ELSPBP1 KCNJ8 NDP CLEC4C PTX3 NYAP2 STAB2 SPDYE2B DNAH10 FAM178B CFAP45 SMPDL3A OAZ3 PSTPIP1 ATP1A4 LILRB3 ASB12
VEGFD KLHDC1 EXOC1L SPEF1 TRPV2 C17orf113 ORM2 MFAP4 SMIM45 SEL1L2 NFILZ FABP12 UCN2 MYH7B ZNF483 SLC26A9 NIPSNAP3B CTRC C1orf141 FAM167B ADGRE3 NRN1 KLHL35 PIGZ PDE6C
MS4A15 MYO7B GMFG SLC5A8 PTGER4 SERPINA11 GJB5 RASSF10 RIMBP2 SOX18 CAPNS2 CYP4F12 MAGEA9 PGAM4 SFTPD PRICKLE4 PLIN1 CRB1 CELF6 GUCY2D CD19 TNFRSF4 SERPINA10 SULT1A4 CIMIP4
ST6GALNAC2 BEND2 MYH6 CXCL13 FMO1 SPMAP2L ABCC11 ABCC12 TMPRSS6 KLB PAPOLB RAG2 OTOF SPEGNB FAM240C ANKRD42-DT LOC124902694 CFAP100 KASH5 DEPP1 ASDURF EIF2S3B GIPC3 TMOD4 PROZ
OR52E5 OVOL3 NPIPB9 HPR PIK3C3 DSG1 MAGEB2 LGALS7B TMIE OR2A5 ISM2 RGS9BP MIA C1QTNF1 SPATA22 OR51M1 TAF1C UBE2QL1 PABPC1L2A PTH OBP2B ARMS2 PIWIL1 SLC12A3 INSRR
HHEX CLCA4 BTNL2 CXCR2 KLF9 FAM177B APOC4 TRIM50 MAGEE2 DRD5 C2CD4B C2CD4A FOXE3 MAMDC4 TNN HSD17B14 APOC2 FGF18 MT1A SLC7A4 ABCA10 SUN3 IL12A OR3A3 MBOAT4
BRDT IGFBP2 LIME1 ZCCHC18 MZB1 ADAM18 DENND2D PLA2G5 TTC24 SMPD1 VMO1 GOLGA8M GOLGA8R RIIAD1 GCNT3 CSF1R MOK PSG3 P2RX6 EGR2 CYP24A1 KLK7 C2orf42 FGR RIPPLY2
TPPP2 SIGLEC11 INCA1 LHX3 FOXS1 VPREB3 KRTAP5-2 LEP FGF9 POLE4 PCDHGA11 CYSRT1 PRG2 ANKRD30B OR6J1 PASD1 NR4A2 PNLDC1 IL18R1 GPR183 TTLL8 CX3CR1 GNG13 SETSIP MPO
BMP5 GALR3 CPLX4 HMX3 KIF19 POPDC2 SYTL4 MMP10 C10orf90 SDSL KIF12 RTN4RL1 SPINK14 TMEM213 POLR3K VPS13C KBTBD12 NHLH2 PTPRQ SPTB RSPH3 SARS1 GPRC5B ITPR3 ALOX15
GPR87 C6orf118 FAM124B XKR6 AP4M1 RHOA UBXN1 SEMA3D NHLRC1 CACNB3 NRDE2 PBLD DNAJC5G ELAVL3 RGS22 TOR3A GTF3C2 PELP1 TMEM255A DRICH1 KLK14 PAM16 RUMY4 HDAC4 USP39
PTGR1 ITPKB SKAP1 RDH5 APOBEC3B RNF149 THUMPD2 MAP1LC3B2 OVOL2 ZNF101 OTOG RTF2 LDHAL6A SGK3 PLCB4 RBM5 TEX10 MTDH PIK3CA ADCYAP1R1 CFAP95 PPT2 LRRCC1

Decreased expression (113):
- INSL3 (insulin like 3)
- CISH (cytokine inducible SH2 containing protein)
- NECAB2 (N-terminal EF-hand calcium binding protein 2)
- SPMIP2 (sperm microtubule inner protein 2)
- HTR1A (5-hydroxytryptamine receptor 1A)
- ZBTB47 (zinc finger and BTB domain containing 47)
- GP1BA (glycoprotein Ib platelet subunit alpha)
- ADAM20 (ADAM metallopeptidase domain 20)
- ICAM5 (intercellular adhesion molecule 5)
- FNDC7 (fibronectin type III domain containing 7)
- ARL5C (ARF like GTPase 5C)
- FOXO6 (forkhead box O6)
- CCDC169 (coiled-coil domain containing 169)
- TUBA3D (tubulin alpha 3d)
- FSTL5 (follistatin like 5)
- C3orf49 (chromosome 3 open reading frame 49)
- PCDHA9 (protocadherin alpha 9)
- RHOV (ras homolog family member V)
- GABRA1 (gamma-aminobutyric acid type A receptor subunit alpha1)
- AZGP1 (alpha-2-glycoprotein 1, zinc-binding)
- PKD1L3 (polycystin 1 like 3, transient receptor potential channel interacting)
- HGD (homogentisate 1,2-dioxygenase)
- ADRB2 (adrenoceptor beta 2)
- BNIPL (BCL2 interacting protein like)
- TAS2R19 (taste 2 receptor member 19)
- FAM110D (family with sequence similarity 110 member D)
- IL4I1 (interleukin 4 induced 1)
- OR2A7 (olfactory receptor family 2 subfamily A member 7)
- HSF5 (heat shock transcription factor 5)
- CLGN (calmegin)
- MC1R (melanocortin 1 receptor)
- BEAN1 (brain expressed associated with NEDD4 1)
- ACSL5 (acyl-CoA synthetase long chain family member 5)
- PLPP4 (phospholipid phosphatase 4)
- ATP5MGL (ATP synthase membrane subunit g like)
- CORT (cortistatin)
- SP140L (SP140 like nuclear body protein)
- CIMAP2 (ciliary microtubule associated protein 2)
- DDIT3 (DNA damage inducible transcript 3)
- MBLAC1 (metallo-beta-lactamase domain containing 1)
- ASB9 (ankyrin repeat and SOCS box containing 9)
- KCND1 (potassium voltage-gated channel subfamily D member 1)
- TTLL10 (tubulin tyrosine ligase like 10)
- GJD3 (gap junction protein delta 3)
- SPDYE17 (speedy/RINGO cell cycle regulator family member E17)
- MIS18BP1 (MIS18 binding protein 1)
- KCNK2 (potassium two pore domain channel subfamily K member 2)
- KCNN1 (potassium calcium-activated channel subfamily N member 1)
- SPMIP4 (sperm microtubule inner protein 4)
- PCDHGA5 (protocadherin gamma subfamily A, 5)
- TNFSF13B (TNF superfamily member 13b)
- MOGAT1 (monoacylglycerol O-acyltransferase 1)
- SLC35F1 (solute carrier family 35 member F1)
- LHFPL1 (LHFPL tetraspan subfamily member 1)
- BCLAF1 (BCL2 associated transcription factor 1)
- ZNF618 (zinc finger protein 618)
- KCNJ12 (potassium inwardly rectifying channel subfamily J member 12)
- RNF125 (ring finger protein 125)
- WIPI1 (WD repeat domain, phosphoinositide interacting 1)
- LRRC17 (leucine rich repeat containing 17)
- PCDHB2 (protocadherin beta 2)
- HIPK1 (homeodomain interacting protein kinase 1)
- NSRP1 (nuclear speckle splicing regulatory protein 1)
- FDX2 (ferredoxin 2)
- TRIB1 (tribbles pseudokinase 1)
- NCLN (nicalin)
- HPS4 (HPS4 biogenesis of lysosomal organelles complex 3 subunit 2)
- JMY (junction mediating and regulatory protein, p53 cofactor)
- CORIN (corin, serine peptidase)
- SLC13A5 (solute carrier family 13 member 5)
- AHNAK (AHNAK nucleoprotein)
- HECTD2 (HECT domain E3 ubiquitin protein ligase 2)
- RBM4 (RNA binding motif protein 4)
- AHSA1 (activator of HSP90 ATPase activity 1)
- THSD7A (thrombospondin type 1 domain containing 7A)
- RPAP3 (RNA polymerase II associated protein 3)
- MLST8 (MTOR associated protein MLST8)
- PA2G4 (proliferation-associated 2G4)
- PTPRO (protein tyrosine phosphatase receptor type O)
- GNAS (GNAS complex locus)
- RNF170 (ring finger protein 170)
- TXLNA (taxilin alpha)
- GNG4 (G protein subunit gamma 4)
- NFU1 (NFU1 iron-sulfur cluster scaffold)
- KLHL24 (kelch like family member 24)
- LRTM1 (leucine rich repeat transmembrane protein 1)
- ABHD12 (abhydrolase domain containing 12, lysophospholipase)
- CSNK1G1 (casein kinase 1 gamma 1)
- ZNF337 (zinc finger protein 337)
- INTS7 (integrator complex subunit 7)
- ABCF3 (ATP binding cassette subfamily F member 3)
- MAGEL2 (MAGE family member L2)
- SLC60A1 (solute carrier family 60 member 1)
- HYAL3 (hyaluronidase 3)
- RPS14 (ribosomal protein S14)
- LBH (LBH regulator of Wnt signaling pathway)
- CD9 (CD9 molecule)
- EFCAB14 (EF-hand calcium binding domain 14)
- JAKMIP3 (Janus kinase and microtubule interacting protein 3)
- SPMIP6 (sperm microtubule inner protein 6)
- ADAM9 (ADAM metallopeptidase domain 9)
- GCDH (glutaryl-CoA dehydrogenase)
- DUSP22 (dual specificity phosphatase 22)
- GAL (galanin and GMAP prepropeptide)
- ZC3H3 (zinc finger CCCH-type containing 3)
- NFKB1 (nuclear factor kappa B subunit 1)
- SFXN2 (sideroflexin 2)
- NFKBIZ (NFKB inhibitor zeta)
- ATP2A3 (ATPase sarcoplasmic/endoplasmic reticulum Ca2+ transporting 3)
- SPIDR (scaffold protein involved in DNA repair)
- PTPN18 (protein tyrosine phosphatase non-receptor type 18)
- KIRREL1 (kirre like nephrin family adhesion molecule 1)
- UNC119 (unc-119 lipid binding chaperone)
